# CD74

Organism: Homo sapiens
Source: Harmonizome dataset LINCS L1000 CMAP CRISPR Knockout Consensus Signatures
Set type: gene perturbation
Association: gene-gene associations by differential expression of gene A following perturbation of gene B
Measurement: gene expression by L1000 assay

CD74 molecule, major histocompatibility complex, class II invariant chain. The protein encoded by this gene associates with class II major histocompatibility complex (MHC) and is an important chaperone that regulates antigen presentation for immune response. It also serves as cell surface receptor for the cytokine macrophage migration inhibitory factor (MIF) which, when bound to the encoded protein, initiates survival pathways and cell proliferation. This protein also interacts with amyloid precursor protein (APP) and suppresses the production of amyloid beta (Abeta). Multiple alternatively spliced transcript variants encoding different isoforms have been identified. [provided by RefSeq, Aug 2011] (NCBI Entrez Gene Database, 972)

Increased expression (249):
THBS1, HTRA1, DNAJA3, TIMM22, COG7, RGS4, SERPINB2, KRT23, IFI27, GPX1, WASHC4, PTK2B, ARMCX1, THBS2, PRKAR2B, RPS27L, NPIPB3, IFI6, SFRP4, EVI2A, S100A8, LRRC17, BASP1, PITX3, ZNF91,
ADIRF, SRGN, RGS1, LCN2, BCL2A1, MT1E, GADD45A, PDGFC, PRG2, COL10A1, IPO13, PLK2, FN1, GALNT1, LST1, NOTCH1, AZGP1, EIF5A, LXN, MICAL2, S100A9, SMURF2, NOTCH2NLA, POLR2D, CNN3,
TFPI2, SNAI2, DEFA4, ICAM2, CFB, HBD, FST, CLC, AMIGO2, GNG11, CTSK, TM4SF1, ASPN, SCGB2A1, BBX, ATP8B1, ENC1, ARG1, ANXA1, ARHGEF2, LRRC15, TACSTD2, RAP2A, PEG10, OSBPL8,
RALA, SOX9, CHST15, RSAD2, PHLDA1, ARL4C, PYCARD, ZNF264, H2AC6, SCGB2A2, GPR137B, ENPP1, NMRK1, MSMB, ARHGAP29, CKS2, ADAM9, CD9, C1orf54, SAT1, FOS, SGCE, KLF2, VTCN1, COX7A2,
LOXL2, TXNDC9, ECM1, GSDME, PAK1IP1, DOK5, SLC17A5, OPTN, WSB1, BPI, FXYD3, PXDN, LY96, SUCO, LYPLA1, VAV3, EREG, REXO2, TEX30, SCN3A, STK10, COL11A1, RAP1B, CD36, DSG2,
MNAT1, CD52, SNCA, PPBP, EAF2, OAT, CTSD, RHOBTB1, BET1, UGCG, RPL26L1, STK26, NAV3, SCGB1D2, CDK14, KLK5, ACP5, PCTP, IFIT3, NAT1, GUSBP3, FCGR2B, UBE2L6, PPP1R3C, BBOX1,
FIS1, MS4A3, KRT5, NOX4, TNFSF4, COX7B, SNRPG, ESR1, DIPK1A, H2BC5, PSTPIP2, ABCA1, SEC24A, RIPOR2, ZNF652, CEL, AHR, CLINT1, HINT1, CYP1B1, MUC5AC, GSAP, TBC1D9, NT5E, UQCR11,
PLAAT3, DCN, CYBB, CAMP, TRMT2B, HTR2B, LYRM4, CRISP3, CXCL12, ATP6V1G1, PDCD10, HEXB, S100A12, ALOX15B, TIMM8B, MYB, GLIPR1, GJA1, ZBTB20, AP3S1, ECHDC3, ECM2, MFAP3L, ISG15, PPIF,
ATP5MJ, HNMT, TNFAIP6, UROD, ZNF160, MBL2, PDGFRL, FABP5, TSPO, TNNT1, PPP3CB, SMAD3, ATP6V1C1, IRF9, WWC1, MIR22HG, RIN2, PLXNC1, RIPK2, CDH11, ERAP1, APOC1, IL1B, FABP4, MAFF,
BAMBI, CEACAM8, ZNF721, MMP8, GMPR, AZU1, FLCN, CTBS, F3, PAM16, SUGCT, XIC, SLC44A4, RPA3, FCN1, GSTO1, TMEM158, LAMP5, KLK10, PECR, DNAJB9, MAGT1, MAP1LC3B, NUP58

Decreased expression (249):
MAGEA3, ENPP2, ALDH1A1, MAGEA12, MGP, NRN1, NELL2, PRAME, HOXC6, CD99, HS2ST1, CHGB, CHKB, IGFBP2, TSPAN8, MSX1, NEFM, RPS4Y1, PCSK1, NLGN4X, AGR2, SELENOP, PTCH1, RETREG1, IMPA2,
GSTT1, HLA-DPA1, COL1A2, MTUS1, TRIM28, UBE2S, TUBB2B, GABRE, UCP2, MAOA, STC1, CFH, HOXB6, FCGBP, TMEM176B, PTGS2, STMN2, HOXB7, COL15A1, GRIA2, AKT1, SFTPB, EDN3, VWF, ACTC1,
LPCAT1, COL6A2, AKR1B10, KCNK3, GPC3, COL18A1, INSR, SYNM, DES, TCIM, SCNN1A, ETFB, MYO5C, SERPINB6, TBC1D1, BCLAF1, KANK2, PTPN2, TOP2A, SNAP25, CAPNS1, SLC6A8, ABCC3, OLFM1, ADGRL3,
EIF4G1, CHN1, GNA11, AMDHD2, PLK1, CH25H, MAB21L2, ACKR1, NT5DC2, CARM1, MAP2K6, EDNRB, GSE1, LIG1, FABP6, FKBP5, DHRS11, LRP4, EEF1A2, TFF1, PAN2, TRIP13, PRF1, CTSZ, CD14,
LY6D, SSBP2, SI, TBCD, MEOX2, GRB14, STUB1, PCGF2, CDCA3, GSTA4, CHST2, RBPMS, DEFA5, ENO2, SNRPA, CXCR4, NDC80, DHRS3, SETBP1, CDK5RAP3, RGS5, BTBD3, ATP8A1, MKI67, RIMS3,
RHOA, FABP7, MMP12, GSTP1, SORD, MTA1, MYH11, MMP3, TWF2, CDKN2C, PRKCSH, NES, CD151, IGFBP4, ACTG2, RBPJ, KMT2A, ASF1B, TACC3, SLC12A7, CD81, ADCY3, MAPKAPK2, CS, NASP,
SAE1, SELENBP1, LAMA4, PLA2G2A, CLCA1, CCDC22, L1CAM, TMEM176A, APLP2, CDIPT, SMARCA1, LASP1, REG1A, SLC25A1, BIRC5, PDCD6, REEP1, CDC42BPB, SNRNP70, PCSK5, KIF20A, CCNB1, SKP2, H2AX, TCTA,
DGS2, CACNB2, PRDX2, IMMT, FLNA, PTBP1, CD1E, PI4KA, ADGRG2, RERE, NDRG1, MYBL2, S100B, NCAM1, DST, AKAP7, JPT2, NNT, PSAT1, GLG1, NCOR2, ELP1, SSRP1, VSNL1, FOXM1,
IGFBP5, SLIT2, SAMM50, VWA1, CRKL, LIMCH1, CDC20, EGR2, CSGALNACT1, MLXIP, PAFAH1B3, GALNT12, TPI1, CNPY3, CEBPA, ADGRE5, SDHAP1, CNR1, COL6A1, EGLN3, ANP32B, NUSAP1, EIF1AY, FZD5, HEPH,
TMSB15A, TLE5, CCL21, A2M, GNAI2, PFKL, LGALS4, NUCB1, BMP4, INPP5A, AOPEP, MAGEA4, ACTB, SLC7A1, MATN2, CBS, SPC25, CD93, ALDH1A2, CALCA, KDM5D, EPS8, TGFBI, CLCA2

Link: https://ncbi.nlm.nih.gov/gene/972
